Organism: Homo sapiens
Source: Enrichr library LINCS L1000 Chem Pert
Set type: genes differentially expressed after treatment with a drug or compound
Resource: https://clue.io/

Up-regulated or higher (78):
ADGRE5, ADH5, ADSL, ALDH6A1, ANGEL2, ANGPT2, ANKRD49, ARHGAP25, ARID5A, ARL4C, ASGR1, ASRGL1, ATAD2, ATP2A3, BABAM2, BAIAP3, BBIP1, BCAN, C2CD2L, C2CD5, C5, CCDC22, CCDC81, CCL25, CD53,
CDH3, CDHR1, CELSR3, CENPQ, CEP83, CHN1, CLPP, CRTC3, CYP3A43, DCAF10, DCLK1, DNAH9, DRD2, DSP, DYNC2LI1, ELK4, ENOX1, EPOR, ERLIN1, FTSJ1, GAP43, GNAO1, GNL3L, GOLPH3L, GRID2,
HEG1, HOOK2, ITGB4, JUN, KHDRBS3, KRT31, LAMB4, LOC220594, LOX, MAIP1, MTCL1, MVB12B, NEU2, NOP14-AS1, NPHS1, NPHS2, NPM1, OPRM1, PPIA, PRY, PTMA, RREB1, SLC26A1, SLC27A3, TMT1A,
TRIM13, USP22, VCAM1

Down-regulated or lower (54):
MAP4K5 ARID4B TADA3 CREBL2 GBE1 ASIC2 TBC1D1 KAT8 CALM1 OR10J1 DNAJB4 HSPH1 CORO1A FOXM1 GMDS ATP2B4 NRSN2 IGHM CHAC1 ALOX5AP FN1 BSPRY MOG INO80B KCNK5
ALDH9A1 P2RY13 IL21R APEH CCL18 IL17RC ADAP1 ALPK1 ZNF586 COPZ1 LINC00115 ATP2B3 IGF1R CREB1 ARHGEF16 GJB3 AGPAT1 LRP10 MTHFD2 ARSD NTRK2 ADAM17 DICER1 ABCE1 GOSR1
TAPBPL MELK KIR3DL1 ACAA2

Set: CPC006 WSUDLCL2 6H-rottlerin ncgc00025228-11-9.68
